CPC006 SKM1 6H-ro 28-1675 ?-160.0
Homo sapiens, Enrichr library LINCS L1000 Chem Pert

Set type: genes differentially expressed after treatment with a drug or compound
Resource: https://clue.io/

Up-regulated or higher (115):
KIF1B, DYRK2, ITGA7, ITM2B, DR1, TCP11L1, RAB27A, ADCYAP1, BAZ2A, CLBA1, DPM3, CRYGC, FBXO9, CTRB2, GATA2, ADRA1A, FAM234B, DPM2, CRYGB, IL16, MLEC, ABR, OGG1, PRR14, CCL18,
IMPDH1, IDUA, NOS3, PPP2R5D, H2BC4, LAMP2, CRCT1, PHKA1, COG2, DTL, HOMER2, LOX, ASGR2, AP3S2, HUNK, KLHL26, DDX31, NR3C1, GAPDH, CDKN3, ASRGL1, TJP1, DKFZP434A062, TRIM13, ITGB3,
FSD1, SMYD3, HLA-DRA, CMAS, C1orf116, APMAP, SIGLEC8, ACOX1, TNK2, SLC25A13, ASH1L, ITCH, ABCD3, SHTN1, APOC4, SZRD1, ATOSB, CYP2W1, DYNC1LI2, C2CD5, BCL7C, ADH5, CDK5R1, TBC1D1, CCT8L2,
UBQLN2, NSUN6, ODR4, TAF1A, IL27RA, CDC14B, TMEM230, BAG4, TM4SF1, NR0B1, BTBD2, EPHX2, ALG8, BTF3P11, ERLIN1, ATP2B1, NTRK2, JUN, ABO, IGHM, EZH1, HNRNPA3, CPA2, BMAL1, SNCA,
TOX4, QTGAL, ENPP1, OSM, PKP3, CAP1, NEMP1, CCND2, DDX28, CFH, CDHR1, EI24, CAPRIN1, AAGAB, NR0B2

Down-regulated or lower (77):
ABHD5, ABL1, ABLIM1, ACAA1, ACOT9, ADAMTS2, AHCYL2, AIMP2, ALDH9A1, ALDOA, API5, ARL6IP4, ARMC9, ASAP3, ASGR1, ASMT, ATP2A3, BABAM2, BCAT1, BMP1, CALU, CASP10, CCND3, CCNF, CD7,
CDC42, CDK10, CDKN1A, CEP57, CLEC1B, CLTB, COL19A1, COMT, CPNE6, CREBBP, CTSD, CYFIP1, DENND3, DHRS12, DNAH3, DPP6, ECEL1, FERMT2, FOXG1, GM2A, GNAS, GPR135, GRN, GYG2, HAND2,
HAVCR1, HBB, HEATR1, IKBKB, LHCGR, LPGAT1, MTERF3, NEDD4L, OPLAH, PFKL, PGRMC1, PRAF2, PRCP, QTGAL, RAB27A, RAP1GAP, RC3H2, SEC61A2, SERPINA6, SESN1, SMNDC1, SNTB2, SPEN, STX4, SYK,
TMEM267, ZNF451
